Organism: Homo sapiens
Source: CM4AI KOLF21J CRISPRi Gene Perturbation Atlas, Harmonizome

Up-regulated genes (261):
ANXA1, CAGE1, NPFF, GBP3, CITED4, RGS2, IL17B, ACP4, MARCHF10, KLF2, CFAP126, GABRD, ATP5MG, MDFIC2, CNTF, COL20A1, SLC22A9, ELL2, SMLR1, CSAG1, PCDHB11, NDUFAF8, CD27, OLAH, ADH6,
MRPS5, ASB12, FBXL17, UTS2R, NHLRC1, NUGGC, TRAM1L1, PRDM9, SCARA5, SRPX, CTAGE4, MPV17, TCTN2, SASH3, ITGAM, CX3CR1, ACOT1, ZC3H12D, SPDEF, PRSS2, VAMP3, CDRT4, DRGX, CYP2C9, ROM1,
CLDN5, PSMA8, OR4D2, AHSG, UBA52, ZNF441, KRT15, FBP2, UGT1A8, NPPB, FBXO34, MOV10, RSAD2, DOC2B, ADAM2, ATP6V0D2, GRIN2C, DACT2, DIRAS1, ADAT3, ZNF71, SLITRK6, CCDC174, PATE1, CDCA3,
CFHR3, H1-8, ITGBL1, CR2, RPL28, UNC93A, RPL36, IGSF22, EXOC3L4, OR52E5, CHRM4, ZDHHC14, SLITRK1, TEX36, SMPD1, ATG4B, PFDN2, RAG2, KLHL41, TBPL1, HTR4, RAB44, EPX, TMEM271, C2orf76,
RPS11, IL16, RTL6, EXOC7, ARMC3, LRRC52, SLC25A5, SCEL, IZUMO3, MAGEA2, WNT7B, NXPH3, GPBAR1, CRB1, AJM1, POTED, LAMC2, SLC22A16, CPA2, USP26, BPIFB4, MAP1LC3C, MAP3K8, TPTE2, NANOS2,
MSTN, GNAT3, DLK2, VPREB3, RASL10A, TLR7, MCPH1, NUTM2B, VWA3B, ZNHIT3, HBM, CCDC106, PGAP4, PLA2G4E, ATPAF2, BCAT1, DMRT1, PGAM5, NPHS2, C5AR2, KIF19, PTH1R, APOM, FOXD1, COX18,
PRND, SAMD5, CTRC, YIPF7, RPS20, COL6A6, CA5A, MMP24, TCIM, NPFFR1, ST6GALNAC1, CYP2S1, FAM25A, CCDC112, SPANXB1, SPATA18, THBD, SEM1, FAM241B, PCBP1, SPDYE6, ACTL6B, CHST7, NPIPB9, ATOH7,
DDHD1, BLNK, CACNA2D4, OLFML1, LKAAEAR1, LRRC70, FBXO7, CHRNG, SYNPR, SIM1, APOL6, ELANE, SPHK1, OR9Q1, CIMIP4, COMMD2, ITGA8, GJC1, GPR150, WT1, ZNF410, ADIRF, MAPK8IP3, MROH2A, IL11,
PDE6C, LILRA6, HBZ, ABTB1, H1-5, KCNK7, DHRS7C, ZFP92, PET117, DHX29, TRPV5, WFDC13, BAZ2A, GRAPL, BAHCC1, GPAT2, SLC67A2, ACER1, LTBP1, SMCO3, NME8, RHEX, S100G, RPL27A, SMPD3,
ROPN1, KLHL1, HARBI1, GFI1, TMEM132C, C6, DYNAP, TRIP13, SLC25A31, RABL2A, FZD3, RPL18A, FGR, DEFB124, ANKRD60, CYP2E1, EDN1, AMTN, KLK7, NPTN, CSF3R, CFI, PCDHGB1, SOWAHB, DBH,
FRMPD2, USP46, SKI, NDUFC1, CFLAR, PDCD1LG2, ISL1, RPL22, GALNT5, TBPL2, NMNAT1

Silenced gene: ZNF550
